Gene set: arcaine-3349
Species: Homo sapiens
Database: Harmonizome dataset CMAP Signatures of Differentially Expressed Genes for Small Molecules
Set type: small molecule perturbation
Association: gene-small molecule associations by differential expression of gene following small molecule perturbation
Measurement: gene expression by microarray

Increased expression (100):
- ACVR1B (activin A receptor type 1B)
- ADAMTS13 (ADAM metallopeptidase with thrombospondin type 1 motif 13)
- AKR1B1 (aldo-keto reductase family 1 member B)
- AKT2 (AKT serine/threonine kinase 2)
- ALDH1L1 (aldehyde dehydrogenase 1 family member L1)
- APOC1 (apolipoprotein C1)
- AQP3 (aquaporin 3 (Gill blood group))
- AR (androgen receptor)
- B9D2 (B9 domain containing 2)
- BICDL1 (BICD family like cargo adaptor 1)
- BTD (biotinidase)
- CASP10 (caspase 10)
- CDC42BPA (CDC42 binding protein kinase alpha)
- CFAP410 (cilia and flagella associated protein 410)
- CHN2 (chimerin 2)
- CHRNB2 (cholinergic receptor nicotinic beta 2 subunit)
- CILP (cartilage intermediate layer protein)
- CIZ1 (CDKN1A interacting zinc finger protein 1)
- CLSTN2 (calsyntenin 2)
- CNOT4 (CCR4-NOT transcription complex subunit 4)
- CTNS (cystinosin, lysosomal cystine transporter)
- CXCL8 (C-X-C motif chemokine ligand 8)
- DEAF1 (DEAF1 transcription factor)
- DHX35 (DEAH-box helicase 35)
- ELL (elongation factor for RNA polymerase II)
- ESRRA (estrogen related receptor alpha)
- EXOG (exo/endonuclease G)
- FAM149A (family with sequence similarity 149 member A)
- FAXDC2 (fatty acid hydroxylase domain containing 2)
- FGF18 (fibroblast growth factor 18)
- FHL1 (four and a half LIM domains 1)
- GASK1B (golgi associated kinase 1B)
- GLYR1 (glyoxylate reductase 1 homolog)
- GNAO1 (G protein subunit alpha o1)
- GNRH2 (gonadotropin releasing hormone 2)
- GPR135 (G protein-coupled receptor 135)
- GSN (gelsolin)
- IGFBP5 (insulin like growth factor binding protein 5)
- ITM2C (integral membrane protein 2C)
- ITPR3 (inositol 1,4,5-trisphosphate receptor type 3)
- LAIR2 (leukocyte associated immunoglobulin like receptor 2)
- LYL1 (LYL1 basic helix-loop-helix family member)
- MAPK14 (mitogen-activated protein kinase 14)
- MDM2 (MDM2 proto-oncogene)
- MTMR1 (myotubularin related protein 1)
- MYF5 (myogenic factor 5)
- NAA80 (N-alpha-acetyltransferase 80, NatH catalytic subunit)
- NBR2 (neighbor of BRCA1 lncRNA 2)
- NDRG2 (NDRG family member 2)
- NECTIN1 (nectin cell adhesion molecule 1)
- NECTIN3 (nectin cell adhesion molecule 3)
- NEDD4L (NEDD4 like E3 ubiquitin protein ligase)
- NEUROD4 (neuronal differentiation 4)
- NFKBIB (NFKB inhibitor beta)
- NME5 (NME/NM23 family member 5)
- NR2F1 (nuclear receptor subfamily 2 group F member 1)
- NUP50 (nucleoporin 50)
- PCDHB13 (protocadherin beta 13)
- PCDHGA3 (protocadherin gamma subfamily A, 3)
- PCDHGA8 (protocadherin gamma subfamily A, 8)
- PDE3B (phosphodiesterase 3B)
- PI4K2A (phosphatidylinositol 4-kinase type 2 alpha)
- PLLP (plasmolipin)
- POMT2 (protein O-mannosyltransferase 2)
- PPP1R14D (protein phosphatase 1 regulatory inhibitor subunit 14D)
- PRKACA (protein kinase cAMP-activated catalytic subunit alpha)
- PRKCI (protein kinase C iota)
- PRLH (prolactin releasing hormone)
- PRLR (prolactin receptor)
- RASA3 (RAS p21 protein activator 3)
- RERE (arginine-glutamic acid dipeptide repeats)
- RIMS2 (regulating synaptic membrane exocytosis 2)
- RND1 (Rho family GTPase 1)
- S100A8 (S100 calcium binding protein A8)
- SAG (S-antigen visual arrestin)
- SLC1A4 (solute carrier family 1 member 4)
- SLC24A1 (solute carrier family 24 member 1)
- SLC52A1 (solute carrier family 52 member 1)
- SLC66A1 (solute carrier family 66 member 1)
- SP1 (Sp1 transcription factor)
- ST8SIA3 (ST8 alpha-N-acetyl-neuraminide alpha-2,8-sialyltransferase 3)
- STARD8 (StAR related lipid transfer domain containing 8)
- STK17B (serine/threonine kinase 17b)
- STOML1 (stomatin like 1)
- TBXA2R (thromboxane A2 receptor)
- TGM2 (transglutaminase 2)
- TIMP3 (TIMP metallopeptidase inhibitor 3)
- TJAP1 (tight junction associated protein 1)
- TMEM259 (transmembrane protein 259)
- TPMT (thiopurine S-methyltransferase)
- TRIO (trio Rho guanine nucleotide exchange factor)
- TRPM2 (transient receptor potential cation channel subfamily M member 2)
- UCN (urocortin)
- USP46 (ubiquitin specific peptidase 46)
- WDFY3 (WD repeat and FYVE domain containing 3)
- XRCC6 (X-ray repair cross complementing 6)
- XYLB (xylulokinase)
- ZBED4 (zinc finger BED-type containing 4)
- ZMAT4 (zinc finger matrin-type 4)
- ZNF639 (zinc finger protein 639)

Decreased expression (99):
VLDLR, PENK, STARD5, IFT22, MYOZ3, PARD6A, HERC6, SPINK5, ETNK2, CDH10, TCTN2, HOXC8, GSTT4, DYSF, RNF43, NPTX1, TUBA4B, C8ORF60, FAM120C, SPON2, COX6A2, ZNF250, APOC4, PACS1, UNC119,
TUBA3C, NPFFR1, BAK1, CHST8, CBL, SH3TC1, BET1L, SAYSD1, KIF13B, POM121, THBS3, PPP2R3B, C10orf95, ABL2, CTSK, CYP2J2, TMEM212, OGFRL1, EGLN3, SYNC, TICAM1, DCBLD2, ZNF211, ZNF286A, SDC3,
HLA-DMA, CDKL3, CYP4F12, CTAGE9, DBF4B, ASPN, ADAP2, MAGEA6, UPK3B, CLIP4, PDE8B, NUDT18, ZNF665, H4C4, KIAA0894, PSG4, UPP1, DPY19L1P1, STX1A, IQSEC2, MAFB, CHKB, DNAJC28, PHEX, GLS2,
THRB, USB1, DAGLA, CDC42EP1, TENT5C, PRSS16, SLC47A1, CAMK1, CACNA2D2, FBXW4P1, KCNK12, FLT4, SKI, ELOVL4, ARHGEF1, PRODH, DOCK4, HLA-DMB, ACVR2A, IFT70A, CISH, FAM186A, ZNF358, ACTG2
